Organism: Homo sapiens
Source: Harmonizome dataset NIBR DRUG-seq U2OS MoA Box Gene Expression Profiles
Set type: drug perturbation
Association: gene-drug perturbation associations by differential expression of gene following drug perturbation
Measurement: gene expression by RNA-seq

Increased expression (80):
MT2A, KRT17, CSRP1, MT1E, TAGLN, TIMP1, KRT34, OBSL1, MT1X, GSN, CCDC85B, ZNHIT1, ATOX1, SYTL3, UBA52, RPL28, RPL38, CKB, RPL36, A1BG, KRTAP2-3, MRPL13, METRN, SF3B5, POLR2L,
RPL18, HCFC1R1, RPS15, RPS18, CCDC167, RPL37, RPLP2, RPS27, CCT7, OCIAD2, COX6B1, SLC25A39, MRPS34, UBL5, RPL8, RPL37A, BABAM2, PAQR4, REEP2, SYP, CST3, TMSB10, CLU, C19orf81, IL18,
OST4, ETHE1, RABAC1, RPS14, LY6E, NDUFA3, FXYD1, CISD3, CIAO2B, UQCC3, MFGE8, SERF2, CAMK2N2, MAFF, HLA-B, KCNB2, GALK1, RPL41, TGFBI, PTPRF, TUSC2, TUFM, PPP1R35, PIH1D1, MRPL41,
PIKFYVE, HLA-A, CHLSN, LAMTOR2, GSTP1

Decreased expression (42):
DDIT4, SERPINH1, CLPTM1L, CPA4, CXCL14, HAPLN1, TNNT2, GLS2, ANXA8L1, KPNB1, SERTAD4, MAB21L4, FOXS1, SCD, HNRNPC, ANAPC16, MEPCE, SUMO2, CAV1, CBX5, GPC1, FOXN3, LRRC37B, CDPF1, RNPS1,
EEF1A1, RRM2, BNIP3, HUWE1, MAGED1, RBM39, CUL2, EMC10, MN1, FASN, CDC42BPA, ILF3, DAG1, ATP6V0C, MCM3, EI24, WNT5B

Set: DC-59-NQ20_1uM
Dose=1uM, Vx-702, P38a kinase inhibitor targeting MAPK14 (Novartis, 10341154)
Link: https://pubchem.ncbi.nlm.nih.gov/compound/10341154
